# A549 ALTRETAMINE 1ΜM 24H

Organism: Homo sapiens
Source: Enrichr library Sciplex Drug Perturbation Signatures 2025
Set type: genes differentially expressed after treatment with a drug or compound
Resource: https://jaspar.elixir.no/

Up-regulated or higher (498):
ARHGAP11B, AKR1B10, AVEN, MUSK, ICA1L, OGT, WDR73, PDE7B, PPP2R5E, MRTFB, HIF1A, QTMAN, SIN3A, AKR1C1, PIBF1, IGF1R, PON3, AEBP2, WDFY1, OPA3, MAP3K8, MAPK14, FASN, BMAL1, SLC7A5,
NDUFS4, CLTC, GGH, CCND3, ATP6V0D1, RABEP1, TRAM2, CTNNBIP1, TRIM26, KMT2C, SETX, CBX5, EXOC2, INO80D, ERBB2, CMIP, PPP2R5A, HERC4, WDR7, RBM14-RBM4, GCNT2, NUP160, STIP1, ATP6V0A1, AP3M1,
GLI2, ARHGAP18, ABTB3, SLX4IP, KDELR1, LANCL1, VWA8, UBB, B4GALT5, NAPEPLD, HERC2, STK38L, THSD7A, NDRG4, GPAT3, CALM2, SLC38A1, MTFR1, RMDN2, CAPN2, TLE1, SNAPC4, VDAC2, COA1, RAB10,
CD44, GNAI1, ACTN4, GDE1, NHSL1, PPP1R12A, ZMYND11, USP15, ENAH, PCNP, NRDC, CAMTA2, DZIP1, RASSF9, GATA3, SLC38A10, NPLOC4, GALNT10, SYTL2, MAP2K2, NFATC3, KIAA0319L, SELENOI, FGF13, UPF3A,
UCK2, PXMP2, SCAPER, CAMKMT, LYN, DYRK1A, IPO9, YLPM1, BAZ2B, FANCA, CACNB4, PIGT, PLEKHG2, RPLP0, UTY, AUH, GEN1, ANKRD11, RIC8B, IQCJ-SCHIP1, FYCO1, CD63, ADAM10, RABGAP1, S100A4,
SAP130, NRF1, PHF3, YY1AP1, LNX1, DCAF7, DLGAP3, LIMCH1, SCAF11, AHCYL2, ENOSF1, XRN1, FBXO17, SMIM44, RAI14, PAFAH1B1, DCAF6, PALLD, RTN3, ARL4C, KIAA0586, GPX2, MLEC, MTMR2, TGIF1,
TMEM160, OSBPL9, ABCC1, PTPRJ, CLIP2, GPC6, DNA2, FBXO22, WWTR1, MPG, UQCR11, RPAP2, NSD3, SLC38A6, ATP13A3, FBXL20, OTUD5, CSPP1, GPC3, MAML3, RAVER2, APOOL, CDCA4, DCAF5, SIK3,
CUEDC1, FAM168A, SEPTIN11, TRAPPC8, BDNF, CCNY, PTDSS1, MYDGF, SEMA3C, SCFD2, PNISR, SNX13, PTEN, PKM, PEX14, MAST2, TPD52L1, FADS2, STK4, TAX1BP1, PFN1, FTSJ3, CHAF1B, LARS2, KRT8,
RBBP7, WASHC4, SAAL1, NUP107, HSD17B14, ZMYM4, PIAS1, HM13, PKP4, KIF5B, MTPN, ATP5MJ, ZNF143, IWS1, PHKB, FBH1, TMED3, DMXL2, GNPDA1, LPP, TXNRD1, PAFAH1B2, CAMK2D, CYRIB, COX15,
AP2S1, ZDHHC5, MYO10, SMG5, CGGBP1, NDC80, R3HDM2, TXN2, WIPF2, ACSL4, PACS1, RPS28, PLEKHA8, LRP6, CDK12, PUM3, CERCAM, KPNB1, EPB41, ARID1B, WWP2, PHF20, EYA4, TCF25, THADA,
ERBIN, ABCC2, RNF111, ALDH1A1, SPART, PARD3, KRABD4, CDC42BPA, TACC1, LMO7, SNF8, DNMT1, SPATS2, PYGB, BCLAF1, HNRNPUL1, GLG1, NRG2, TASOR2, KCTD3, ZNF566, TEAD1, GRAMD1A, LDAH, LIMA1,
HS2ST1, PLEKHA6, DNPEP, TRIM56, SH3RF2, HEXA, LARGE1, SCD, TMF1, ITGA6, SLC23A1, TAC4, LUZP1, HINT1, ECT2, PDIA3, DENND4C, UBTD2, DHX37, HSCB, UBE3D, PHACTR4, PHTF2, MICAL3, KANSL2,
CMC1, AGFG1, ATAD2, XRCC6, ROCK2, EXT1, ATP1B1, TOP2A, MEIS2, FRYL, DIXDC1, E2F2, CEP20, SIPA1L3, CDC42EP4, CASTOR2, DIS3, NRCAM, PUM2, GALNT1, UBR3, EPHX1, KARS1, SDF4, LRCH1,
G2E3, KTN1, CLSPN, SLC9A2, NQO1, PDE4D, ZRANB1, SGCZ, CASK, SMC6, PDE4B, INAVA, ARB2A, TMBIM6, NUP153, AKR1C3, FBXO42, KIF14, KITLG, AOPEP, TRAP1, BRD7, C1D, FTL, KIF13B,
KIAA0319, RPLP1, LHFPL2, KIAA0232, TUBA1B, EP400, CENPP, SREBF1, MBOAT7, MZT2B, SETD2, PSME4, TCF7L2, ASXL2, ULK4, EBF1, PUM1, SYNGR2, SLC16A5, NAP1L4, GCLM, TASP1, SRC, ADD1, SCARB1,
CNTN1, KDM2A, GTF2I, ANXA1, GLE1, CHIC2, PRDX1, PLP2, KCNK6, GOLGB1, DOCK7, MMS22L, GLIS3, ALDH3A1, H1-4, RPS14, SYT1, NR2C2, KIF18B, ZC3H3, UBL4A, PTPRA, KRT18, TNPO1, GAPDH,
LAMA5, SBF2, SLC6A6, MSH3, RNF149, UGDH, ARID2, LYRM4, TTF1, KMT2A, MTUS1, MEGF9, BSG, RPH3AL, NCKAP5, PHF14, BASP1, PLXNA2, RB1, BLVRB, ERI3, MGST1, ZNF609, MINDY2, TAF15,
ANO6, CERS6, HSPB1, S100A6, DIP2B, PFDN2, HDAC4, UBE2Q2, ZFHX3, RBM47, SLC11A2, SHOC2, YWHAE, BICD1, EXOC4, PDXDC1, MBTPS1, POLL, MAP2K1, HECW1, PSMD13, CEP128, GSTP1, FAM193A, NRIP1,
OST4, RNF217, FDFT1, SFXN2, N4BP2L2, RERE, IGF2BP1, MLLT3, APRT, CDK17, SLC22A23, OSBPL3, BRCA1, UBE2H, ACTR2, MED27, QRICH2, KIF18A, CUL2, RDX, NEDD4L, ST8SIA4, MFSD11, PRR11, RBMS2,
XRCC3, PDLIM1, MCM3AP, SANBR, MAVS, ARID4B, POLR3A, PHGDH, BRMS1L, FAM135A, KNTC1, NAMPT, SPAG9, IARS2, ASCC1, KHSRP, ARFGEF2, SEC63, AREG, COQ8B, HSPA8, ZNF500, SYNE2

Down-regulated or lower (500):
AMIGO2, ZBTB20, CPLANE1, ITGB1, PIGO, AFF4, CLNS1A, PHF21A, GFM1, ITGB5, ETF1, RSL24D1, ICE2, ITGA3, SYNJ2, PARG, MYH10, RPL11, CORO1C, AQR, PRKD2, FLNA, TRIM9, PSEN1, TM4SF1,
ELK4, SMG6, GBE1, RANBP17, ZZZ3, DUSP5, CCNL1, ESYT2, GCNT3, R3HDM1, SRGN, TANC2, ANKRD27, CUX1, CCND1, MPHOSPH9, NEDD9, RACK1, HNRNPU, CCM2, GALNT15, BCAS1, GARRE1, ATP6V1D, SEMA4B,
MAP1B, DDX5, RNF145, TPM4, CANX, ARHGAP42, FAM168B, PRKDC, STK24, UBE2I, FAM107B, PTGES2, MACF1, VDAC1, PTBP3, GINM1, ERCC6L2, SIRT2, WWP1, IFT81, RPL12, EGFR, FNDC3B, CLASP1, SET,
ACER3, GGNBP2, TMED10, AKAP13, ASH1L, SOCS4, TOPBP1, HNRNPL, SCMH1, SAMD8, CDC73, PDE3A, USP34, FLVCR1, SLC12A2, NR1D2, ATP6V1A, RAP1B, LRP1B, KLF13, ZMAT4, RPL28, NR6A1, SVIL, TP63,
GPATCH2, CHN1, ABCF2, TMOD3, SLC25A12, FIGN, PPP1R10, HECTD1, KYNU, NT5C2, ERBB3, ERC1, SHISA5, SNRNP200, SOS1, CMTM8, CACNG8, TALDO1, THOC2, ANKRD28, WWOX, PRKCSH, SFTPA2, PBX1, WIPF1,
SSH2, ATE1, EPAS1, ZSCAN5A, PRKCA, PCYOX1, RUNX1, ALS2, ZSWIM6, STIM2, TTC19, DOCK5, SLC4A7, UBE2R2, NONO, SRRM2, EPS8, SRFBP1, DEPDC1B, RPS18, ABCC4, NFKB1, ZFAND6, DENND4A, ABI2,
MAP3K14, IQGAP1, HKDC1, KRT7, CDC16, SHLD1, TACC2, KIF13A, USP53, EVA1C, MACROD2, ANKIB1, NBEA, SND1, PTPN12, TM9SF3, CHKA, RBM3, ALPK1, AK1, OPHN1, VPS53, CDC42SE2, PTPRK, ZNF331,
RIOK3, FCGBP, BNIP3L, NUP98, MFGE8, RBM39, SH3D19, ZNRF3, VPS13A, SMARCA1, RFX7, SKIL, AKAP12, ZZEF1, PPM1G, DHRS3, ARHGAP5, TBCE, TPX2, BAIAP2L1, ABLIM1, P3H4, PER2, EIF5B, LOC112694756,
GART, CST3, NFAT5, TBC1D8, ANKRD44, SPATA6L, SLC31A1, NCOR2, ZCCHC7, EFNA5, RNF213, RPL19, CSGALNACT1, USP8, PLCXD2, RPL13A, REEP5, ETFA, CP, PTPRM, GAREM1, CHD9, ANXA2, SGPP1, HERC1,
MDM2, PRPF8, TTC28, SUPT16H, ILRUN, SNRPD3, DHX57, TRIO, TNRC6B, MON2, CRIM1, USP36, DDX56, EIF3B, CEP350, H1-10, NCOA2, PDCD6IP, HEATR5A, ARPP19, TULP3, SEZ6L2, EML4, ACYP2, ARIH1,
HNRNPR, CEP170, UQCC1, SPIDR, COX6A1, ZSWIM7, CDK19, PDE8A, RPS20, RC3H1, ANO10, PPHLN1, RPL15, BMPR1B, NPM1, METTL16, NR4A1, KDM5A, ARHGEF3, CTSD, NPEPPS, BIRC6, NR3C1, LTBP1, CNOT9,
TASOR, KRT81, VPS54, CLMN, MZT2A, JAK1, MCPH1, PFKP, NUCKS1, CHD1, TRA2A, POLR2L, EHBP1, PHYKPL, DLG1, RIPK1, MTREX, PTPRS, PLCB1, FTH1, AKAP9, PCDH9, ARL6IP5, ALCAM, GPCPD1,
FN1, PAPPA, FRMD3, MAPK6, TUBGCP5, ZNF638, PDLIM5, FBXW4, LMAN2, SH3RF1, RFX2, XPNPEP3, STT3B, ADNP, PATJ, LPGAT1, TTC17, CBFA2T2, NRP1, RNF19A, DNAJC16, SLC16A4, NFIA, RAB3GAP2, TMSB10,
RRBP1, SNRNP70, LMTK2, SRSF4, MUC5B, FER, SCLT1, EIF2AK2, RPS16, HSPA9, IPO7, HSP90B1, SLC22A3, KSR1, APLP2, ANK3, TMEM165, RHPN2, AKR1C2, RPL7A, PILRB, CAPZA2, MTA3, EZR, ADGRA3,
MAP3K13, TUBGCP2, SSR1, NECTIN2, ITSN2, GNB5, ATP2A2, STRN3, IGFBP4, COL4A5, MSI2, ITGB4, MCU, CCDC57, FCHSD2, RPRD2, CAPNS1, TNS3, ABCC3, AGR2, GPHN, CYSTM1, RSPO3, WRN, DYNC1H1,
TOMM70, NCOA3, DUSP4, ZNF33A, MFF, SHANK2, RAD21, GPATCH8, JMJD1C, PPP2R2C, LARS1, PTP4A2, HSPA5, MIB1, C1QBP, PITPNA, NRDE2, RPLP2, TMEM41B, LRP5, MYADM, PHACTR2, CHD7, ZNF644, ATP6V0E1,
ANAPC10, THSD4, NHS, GNA13, UBE2E2, DYM, TMEM167A, TBCK, HACD3, GPRC5A, AMBRA1, FAF2, EPC2, HIP1, MISP, RPS7, STAT1, COBL, FHIT, SEC11A, PLCB4, FOSL1, MAGT1, NAP1L1, FAM177A1,
ZNF346, BICC1, ENSA, RPL35, VCAN, PCED1B, SEC23A, PON2, MPRIP, CSTPP1, PPM1H, TP53, SIRT1, KMT5B, FOXP1, ASAP1, PHKA2, LRMDA, DOCK8, CDR2, EIF3A, CKAP4, MTHFD1L, ARHGAP26, BCL2L13,
YTHDC2, SLC7A11, GSK3B, FAM161A, KANTR, CD99L2, MAP3K7, HDLBP, TGFBI, PCDHB16, NTN4, RPS19, MORF4L1, FBXL17, SAP30BP, SPPL3, IGFBP3, TFPI, SH3PXD2A, DHX8, CALU, CAMK1D, HDAC8, YWHAZ, KCNT2,
COPA, CACNA1D, RPN2, ARHGDIA, CA12, CNTNAP3B, YWHAQ, RHOBTB1, EIF4A3, ZNF280D, DENND5B, RPS11, SLC25A43, FASTKD2, XPO1, ORC3, RGS3, VSIG10, ELF2, FLNB, RORA, COQ10B, TRPM7, SNX5, ITFG1
